Genes Up-Regulated In Neuro2a Htt25Q-ni Vs Htt72Q-ni Vs Htt72Q-i: Transcriptional Signature 1 PMID28743452
Mus musculus, Enrichr library HDSigDB Mouse 2021

Study: PMID:28743452
Set type: gene signatures collected for Huntington's disease research
Resource: https://www.hdinhd.org/

Genes (144):
- Uba52 (ubiquitin A-52 residue ribosomal protein fusion product 1)
- Gabarapl1 (GABA type A receptor associated protein like 1)
- Rap1b (RAS related protein 1b)
- Bnip3l (BCL2/adenovirus E1B interacting protein 3-like)
- Pkm (pyruvate kinase, muscle)
- Plin3 (perilipin 3)
- Ddah2 (DDAH family member 2, ADMA independent)
- Insig2 (insulin induced gene 2)
- Pparg (peroxisome proliferator activated receptor gamma)
- Rpl13a (ribosomal protein L13A)
- Bhlhe41 (basic helix-loop-helix family, member e41)
- Psap (prosaposin)
- Pygl (liver glycogen phosphorylase)
- Ldha (lactate dehydrogenase A)
- Rpl10a (ribosomal protein L10A)
- Lgals1 (lectin, galactose binding, soluble 1)
- Rpsa (ribosomal protein SA)
- Rpl18a (ribosomal protein L18A)
- Rps19 (ribosomal protein S19)
- Nat9 (N-acetyltransferase 9 (GCN5-related, putative))
- Egln1 (egl-9 family hypoxia-inducible factor 1)
- Ctsd (cathepsin D)
- Gaa (glucosidase, alpha, acid)
- Cish (cytokine inducible SH2-containing protein)
- Tubb6 (tubulin, beta 6 class V)
- Rpl36 (ribosomal protein L36)
- Cdkn2a (cyclin dependent kinase inhibitor 2A)
- Anxa5 (annexin A5)
- Marchf9 (membrane associated ring-CH-type finger 9)
- Hexb (hexosaminidase B)
- Lsp1 (lymphocyte specific 1)
- Atf4 (activating transcription factor 4)
- Map1lc3a (microtubule-associated protein 1 light chain 3 alpha)
- Fbxo25 (F-box protein 25)
- Map1lc3b (microtubule-associated protein 1 light chain 3 beta)
- Ksr1 (kinase suppressor of ras 1)
- Map2k1 (mitogen-activated protein kinase kinase 1)
- Rpl12 (ribosomal protein L12)
- Rplp0 (ribosomal protein lateral stalk subunit P0)
- Rpl18 (ribosomal protein L18)
- Kdm5b (lysine demethylase 5B)
- Iqcb1 (IQ calmodulin-binding motif containing 1)
- Eaf1 (ELL associated factor 1)
- Atg13 (autophagy related 13)
- Ppme1 (protein phosphatase methylesterase 1)
- Tpi1 (triosephosphate isomerase 1)
- Myh9 (myosin, heavy polypeptide 9, non-muscle)
- Hk2 (hexokinase 2)
- Ndrg1 (N-myc downstream regulated gene 1)
- Rpl28 (ribosomal protein L28)
- Fosl2 (fos-like antigen 2)
- Med15 (mediator complex subunit 15)
- Rassf1 (Ras association (RalGDS/AF-6) domain family member 1)
- Pla2g12a (phospholipase A2, group XIIA)
- Rpl3 (ribosomal protein L3)
- Padi3 (peptidyl arginine deiminase, type III)
- Pgam1 (phosphoglycerate mutase 1)
- Jmjd6 (jumonji domain containing 6)
- Rps15 (ribosomal protein S15)
- Ppard (peroxisome proliferator activator receptor delta)
- Ppp2r1a (protein phosphatase 2, regulatory subunit A, alpha)
- Eno1b (enolase 1B, retrotransposed)
- Fam50a (family with sequence similarity 50, member A)
- Pgk1 (phosphoglycerate kinase 1)
- Aplp1 (amyloid beta precursor like protein 1)
- Gadd45g (growth arrest and DNA-damage-inducible 45 gamma)
- Fos (Fos proto-oncogene, AP-1 transcription factor subunit)
- Epm2a (epilepsy, progressive myoclonic epilepsy, type 2 gene alpha)
- Rack1 (receptor for activated C kinase 1)
- Serinc3 (serine incorporator 3)
- Ifnar2 (interferon (alpha and beta) receptor 2)
- Ccng2 (cyclin G2)
- Foxo3 (forkhead box O3)
- Fth1 (ferritin heavy polypeptide 1)
- Rps14 (ribosomal protein S14)
- Eno2 (enolase 2, gamma neuronal)
- Adora2a (adenosine A2a receptor)
- Phgdh (3-phosphoglycerate dehydrogenase)
- Nfe2l2 (nuclear factor, erythroid derived 2, like 2)
- Vat1 (vesicle amine transport 1)
- Cryz (crystallin, zeta)
- Maff (Maf bZIP transcription factor F)
- Slc3a2 (solute carrier family 3 (activators of dibasic and neutral amino acid transport), member 2)
- Ulk1 (unc-51 like kinase 1)
- Sema6b (sema domain, transmembrane domain (TM), and cytoplasmic domain, (semaphorin) 6B)
- Ruvbl2 (RuvB-like AAA ATPase 2)
- Stom (stomatin)
- Runx2 (runt related transcription factor 2)
- Trib3 (tribbles pseudokinase 3)
- Bhlhe40 (basic helix-loop-helix family, member e40)
- Papss1 (3'-phosphoadenosine 5'-phosphosulfate synthase 1)
- Bmp2k (BMP2 inducible kinase)
- Pkp2 (plakophilin 2)
- Prnp (prion protein)
- Anxa2 (annexin A2)
- Atg101 (autophagy related 101)
- Kdm4a (lysine (K)-specific demethylase 4A)
- Brd4 (bromodomain containing 4)
- Calcoco1 (calcium binding and coiled coil domain 1)
- Nfe2l1 (nuclear factor, erythroid derived 2,-like 1)
- Cebpb (CCAAT/enhancer binding protein beta)
- Tbl2 (transducin (beta)-like 2)
- Tmem43 (transmembrane protein 43)
- Grn (granulin)
- Nampt (nicotinamide phosphoribosyltransferase)
- Rpl19 (ribosomal protein L19)
- Ctsa (cathepsin A)
- Pgm2 (phosphoglucomutase 2)
- Mrpl24 (mitochondrial ribosomal protein L24)
- Mkrn1 (makorin, ring finger protein, 1)
- Zbtb7b (zinc finger and BTB domain containing 7B)
- Slc2a1 (solute carrier family 2 (facilitated glucose transporter), member 1)
- Numbl (numb-like)
- Rorc (RAR-related orphan receptor gamma)
- Flot1 (flotillin 1)
- Prkar1a (protein kinase, cAMP dependent regulatory, type I, alpha)
- Capn2 (calpain 2)
- Fdft1 (farnesyl diphosphate farnesyl transferase 1)
- Rps3 (ribosomal protein S3)
- Ppp1r3b (protein phosphatase 1, regulatory subunit 3B)
- Plod2 (procollagen lysine, 2-oxoglutarate 5-dioxygenase 2)
- Tpt1 (tumor protein, translationally-controlled 1)
- Sgpl1 (sphingosine phosphate lyase 1)
- Ero1a (endoplasmic reticulum oxidoreductase 1 alpha)
- Rps18 (ribosomal protein S18)
- Plk3 (polo like kinase 3)
- Bnip3 (BCL2/adenovirus E1B interacting protein 3)
- Pink1 (PTEN induced putative kinase 1)
- Gabarap (gamma-aminobutyric acid receptor associated protein)
- Eef2 (eukaryotic translation elongation factor 2)
- Sncb (synuclein, beta)
- P4hb (prolyl 4-hydroxylase, beta polypeptide)
- Pafah1b3 (platelet-activating factor acetylhydrolase, isoform 1b, subunit 3)
- Hdac5 (histone deacetylase 5)
- Grhpr (glyoxylate reductase/hydroxypyruvate reductase)
- Hk1 (hexokinase 1)
- Pfkl (phosphofructokinase, liver, B-type)
- Pfkp (phosphofructokinase, platelet)
- Rps12 (ribosomal protein S12)
- Neu1 (neuraminidase 1)
- Gys1 (glycogen synthase 1, muscle)
- Lgals3 (lectin, galactose binding, soluble 3)
- Egln3 (egl-9 family hypoxia-inducible factor 3)
- Sertad1 (SERTA domain containing 1)
